# Acid-Dependent Stroma-Leukemia Crosstalk Lymphocytic GSE111612 1

Organism: Mus musculus
Source: Enrichr library RNAseq Automatic GEO Signatures Mouse
Set type: genes differentially expressed between conditions of a GEO RNA-seq study

Up-regulated or higher (250):
S100a6, Igf2, Tnfrsf11b, Rasgef1b, Ntrk3, Ly6a, Cfap43, Fgfr2, Lmna, Sema4b, Spata13, Timp1, Foxred2, Rbm20, Il6ra, Dock8, Syn1, Adamts8, Pik3r6, Zbtb44, Mtmr14, Areg, Vim, Epha7, Elk3,
Cd9, Ldlrad4, Rpl36, Sqor, Borcs5, Ndrg4, Eva1c, Serpinb6a, Vdr, Arhgef19, Plec, Peli3, Lhx9, Mchr1, Fgf7, Zfhx3, Mgp, Fst, Egfl7, Aass, L1cam, Rassf4, Kitl, Dcps, Sesn3,
Spns2, Bid, Gnb4, Shf, Per1, Mxi1, Inava, Stat3, Zfp36l2, S100a11, Bmal1, Adamtsl3, Tspan13, Anxa7, P4ha3, Nhsl3, Kcna4, Sgms1, Inka2, Rps12, Per2, Dalrd3, Lmo7, Sdccag8, Pnp,
Med11, Trim47, Slc25a12, Sack1e, Efcab3, Dhrs9, Kctd12, Lgals3, Sem1, Runx1, Gcnt4, Cpt1b, Cd109, Clec2d, Thsd7a, Arl13b, Niban2, Nfatc1, Ttll7, Ephb6, Ubxn6, Klf13, Nek7, Itpr3, Bcr,
Cfap36, Ttll1, Gm2541, Orai2, Cav1, Trps1, Syne3, Lgr4, Gm38317, Nsmaf, Vcpkmt, Serpina9, Cdh6, Col6a3, St3gal4, Hspb7, Cbr1, Aldh1a3, Dusp18, Siglecg, Fxyd5, Hmga2, Zmat2, Lrfn4, Wnt4,
Cers5, Glud1, 2900026A02Rik, Gper1, Sorcs1, Pgf, Pbx1, Cngb1, P2rx7, Tcp11l2, Gjb3, Serpina3n, Cd44, Tmem184a, Dlx4, Gsto1, Arhgap31, Glrx, Dock9, Pak1, 1810009A15Rik, Tctn3, Notch2, Tox, Clic1,
Tspan17, Atg9a, Bag3, Trim2, Hspb1, Serpinb1a, Ppme1, Chmp4c, Kctd14, Prkca, Ikbkg, Arf6, Fitm2, Ptgr3, Tmem107, Sdc1, Uqcrh, Lxn, Sgk1, Tiam2, Snai1, Atg7, Dennd11, Carmil1, Marveld1,
Atp8b2, Rnf181, Dap, Syk, Lad1, Bnip3, Fut8, Tmem67, Osmr, Crip2, Ptpra, Gramd2a, Plp2, Amigo2, Cdc42ep5, Mfn2, Pdgfc, Afap1l2, Jam2, Gprin3, Nipal1, Slc29a1, Anxa8, Pcdh19, Sgsm3,
Rnf144b, Wwp2, Inhbb, Sri, Dnajc28, Pkp1, Rpl37a, Bin3, Anxa4, Cited2, Cdsn, Emp2, Peli2, Cox6b1, Klhdc8a, Nfatc2, Tln2, Dio3, Mcam, Ell2, Mgst3, Rab38, Xtbd1, AIM1, Itgb3,
Sytl2, Stc1, Ackr3, Aamdc, Npy4r, Tshz1, Hid1, Ecm1, Dynlt1b, AI429214, Rnh1, Mef2d, Cd34, Tlcd1, Hip1r, Elovl7, Sphk1, Plpp2, Camkk1, Lrrc75b, R3hdml, S100a4, Msn, Arsj, Hivep3

Down-regulated or lower (250):
Aars1, Abca3, Acot2, Adamts14, Adamts9, Adgrg6, Adm, Ahr, Aifm2, Akap12, Amotl1, Ankrd1, Ankrd44, Ap3s1-ps1, Hap1, Por, Arhgap45, Arhgef2, Arl4c, Arl5a, Atg16l2, Bach2, BC035947, Bcl2l1, Bhlhe41,
Bicd1, Bltp3a, C1qtnf1, C3ar1, Camk2n1, Cavin2, Celf2, Cfh, Cfl2, Cgnl1, Chchd10, Chst15, Cmbl, Col3a1, Col8a1, Cpne8, Creb3l1, Crispld2, Csgalnact2, Cuedc1, Cxcl15, Cyp1a1, Cyp1b1, Cyp2d22, Dcbld2,
Depp1, Dhrs3, Dlg3, Dmd, Dpysl3, Dtx4, Efemp1, Efnb2, Egfr, Elmo1, Eml4, Ephx2, Epn2, Erap1, Ermp1, Ern1, Etfbkmt, F11r, F2r, Fam107b, Fam13b, Fblim1, Fbxl7, Fbxl8, Filip1l,
Fzd7, Gabra3, Gabre, Galnt17, Garre1, Gas1, Gask1b, Gdpd5, Glis3, Glul, Gm15280, Gm21451, Gm8113, Gpi1, Gpr39, Gprc5b, Gsta4, Gvin1, Heg1, Hexb, Hic1, Hk2, Hmcn1, Hoxa3, Hoxa5,
Hoxb3, Hs6st1, Igfbp3, Igfbp7, Irak2, Irf1, Itgb2, Itih2, Itpr1, Jmjd4, Kalrn, Kcnab1, Kcnk5, Knop1, Krt13, Krt19, Loxl2, Lrrc32, Ltbp3, Maoa, Map3k7cl, Marchf5, Masp1, Mbd1, Meis2,
Metrnl, Mex3a, Mgat3, Mid1, Mknk2, Mllt6, Mmp13, Mmp3, Morc4, Mras, Nmi, Ncoa3, Ncoa4, Nectin2, Nes, Nfat5, Nfe2l2, Nfkbiz, Nhsl2, Nid1, Nid2, Nol4l, Npr3, Ogn, Otud7b,
Oxnad1, Pcdh1, Pcdh9, Pdlim7, Peg3, Pgm2, Phlda1, Phldb2, Piezo2, Pim3, Pitpnc1, Plau, Plcd3, Plekha2, Plekha6, Plscr2, Popdc2, Ppp1r12b, Pptc7, Prss35, Prx, Psmb10, Rarb, Rarg, Rasgrp3,
Rasl11b, Rbm47, Resf1, Rgl1, Rnd1, RP24-560O24.2, Rpa1, Rusc2, Samd5, Scarb2, Schip1, Sdc2, Sfrp1, Sft2d2, Sh3bp5, Sh3rf1, Sik2, Slc12a6, Slc1a6, Gda, Slc25a51, Slc43a3, Slf2, Smad3, Smyd4,
Snta1, Sntb2, Socs5, Sox4, Spats2l, Specc1, Spry1, Sptssb, St6gal1, Stard13, Stat5b, Stbd1, Stk39, Sulf1, Tgfb2, Tgm2, Thbd, Thsd4, Tinagl1, Tiparp, Tln1, Tmeff2, Tmem86a, Tnfaip3, Tnfrsf1b,
Tnfrsf21, Tnk2, Tnxb, Tpm1, Tril, Trim24, Ttc28, Uck1, Usf1, Vezf1, Vmn1r-ps128, Vps13d, Wars1, Wfs1, Wnt10b, Wnt5a, Wnt9a, Yaf2, Zfp53, Zfp763, Zfp809, Zfp827, Zfpm1, Zkscan8, Zswim6

Study: GSE111612
